Organism: Homo sapiens
Source: Harmonizome dataset Tahoe Therapeutics Tahoe 100M Perturbation Atlas
Set type: drug perturbation
Association: gene-drug perturbation associations by differential expression of gene following drug perturbation
Measurement: gene expression by RNA-seq

Increased expression (100):
- VEGFA (vascular endothelial growth factor A)
- COL6A3 (collagen type VI alpha 3 chain)
- TRIO (trio Rho guanine nucleotide exchange factor)
- SERPINE1 (serpin family E member 1)
- HSP90AB1 (heat shock protein 90 alpha family class B member 1)
- MYH9 (myosin heavy chain 9)
- IGFBP3 (insulin like growth factor binding protein 3)
- FN1 (fibronectin 1)
- HSP90B1 (heat shock protein 90 beta family member 1)
- CALR (calreticulin)
- FNDC3B (fibronectin type III domain containing 3B)
- UBC (ubiquitin C)
- LDHA (lactate dehydrogenase A)
- KCNMA1 (potassium calcium-activated channel subfamily M alpha 1)
- GBE1 (1,4-alpha-glucan branching enzyme 1)
- SPARC (secreted protein acidic and cysteine rich)
- PDE10A (phosphodiesterase 10A)
- UBR5 (ubiquitin protein ligase E3 component n-recognin 5)
- PPP1R15A (protein phosphatase 1 regulatory subunit 15A)
- CANX (calnexin)
- SPOCK1 (SPARC (osteonectin), cwcv and kazal like domains proteoglycan 1)
- PABPC1 (poly(A) binding protein cytoplasmic 1)
- BNIP3L (BCL2 interacting protein 3 like)
- PDIA6 (protein disulfide isomerase family A member 6)
- P4HB (prolyl 4-hydroxylase subunit beta)
- HIVEP2 (HIVEP zinc finger 2)
- GOLGA4 (golgin A4)
- JARID2 (jumonji and AT-rich interaction domain containing 2)
- COL5A1 (collagen type V alpha 1 chain)
- NAV2 (neuron navigator 2)
- ENO1 (enolase 1)
- VMP1 (vacuole membrane protein 1)
- PLOD2 (procollagen-lysine,2-oxoglutarate 5-dioxygenase 2)
- WWTR1 (WW domain containing transcription regulator 1)
- VCAN (versican)
- PICALM (phosphatidylinositol binding clathrin assembly protein)
- CADM1 (cell adhesion molecule 1)
- RPL3 (ribosomal protein L3)
- MT1X (metallothionein 1X)
- TMEM165 (transmembrane protein 165)
- SPAG9 (sperm associated antigen 9)
- TTC3 (tetratricopeptide repeat domain 3)
- MSN (moesin)
- ARRDC3 (arrestin domain containing 3)
- MBNL1 (muscleblind like splicing regulator 1)
- ANKRD11 (ankyrin repeat domain 11)
- SDC2 (syndecan 2)
- COPA (coat protein complex I subunit alpha)
- FNIP1 (folliculin interacting protein 1)
- LOX (lysyl oxidase)
- CD44 (CD44 molecule (IN blood group))
- FBN1 (fibrillin 1)
- IQGAP1 (IQ motif containing GTPase activating protein 1)
- PSD3 (pleckstrin and Sec7 domain containing 3)
- TMF1 (TATA element modulatory factor 1)
- MMAB (metabolism of cobalamin associated B)
- COL7A1 (collagen type VII alpha 1 chain)
- ATP13A3 (ATPase 13A3)
- ZFAND3 (zinc finger AN1-type containing 3)
- GOLGB1 (golgin B1)
- CSDE1 (cold shock domain containing E1)
- SQLE (squalene epoxidase)
- INHBA (inhibin subunit beta A)
- TM4SF1 (transmembrane 4 L six family member 1)
- DOCK5 (dedicator of cytokinesis 5)
- MACF1 (microtubule actin crosslinking factor 1)
- MAP4K4 (mitogen-activated protein kinase kinase kinase kinase 4)
- MYO10 (myosin X)
- EEF1A1 (eukaryotic translation elongation factor 1 alpha 1)
- HYOU1 (hypoxia up-regulated 1)
- DLG1 (discs large MAGUK scaffold protein 1)
- ESYT2 (extended synaptotagmin 2)
- ITGA2 (integrin subunit alpha 2)
- SETD5 (SET domain containing 5)
- ZSWIM6 (zinc finger SWIM-type containing 6)
- ZCCHC7 (zinc finger CCHC-type containing 7)
- RASA2 (RAS p21 protein activator 2)
- DST (dystonin)
- APLP2 (amyloid beta precursor like protein 2)
- CD109 (CD109 molecule)
- FXR1 (FMR1 autosomal homolog 1)
- PTK2 (protein tyrosine kinase 2)
- AXL (AXL receptor tyrosine kinase)
- WASF2 (WASP family member 2)
- YWHAZ (tyrosine 3-monooxygenase/tryptophan 5-monooxygenase activation protein zeta)
- RB1CC1 (RB1 inducible coiled-coil 1)
- MGAT5 (alpha-1,6-mannosylglycoprotein 6-beta-N-acetylglucosaminyltransferase)
- NOTCH2 (notch receptor 2)
- SEC31A (SEC31 homolog A, COPII component)
- UBA6 (ubiquitin like modifier activating enzyme 6)
- RUNX1 (RUNX family transcription factor 1)
- TNS1 (tensin 1)
- TBC1D23 (TBC1 domain family member 23)
- B2M (beta-2-microglobulin)
- AKAP9 (A-kinase anchoring protein 9)
- FMNL2 (formin like 2)
- OGA (O-GlcNAcase)
- DSPP (dentin sialophosphoprotein)
- SUCO (SUN domain containing ossification factor)
- GDI2 (GDP dissociation inhibitor 2)

Decreased expression (100):
COL1A1, RPL35A, GAPDH, VIM, TMSB10, TPT1, SLC39A14, IER3, HLA-B, RPS8, RPL11, TGFBI, F3, LOXL2, ACTG1, CAVIN1, CXCL8, ALCAM, RPL37A, PAPPA, RPS6, TMEM158, RPL34, TRPS1, SERPINE2,
HMGA2, RRBP1, RPS20, S100A9, RPLP1, NAMPT, FTL, RPS24, RPL28, RPL30, VDAC1, RPS21, LMNA, UQCRB, RPS25, RPLP2, TPM4, EEF1D, GNAS, RPL9, RPL26, MAML2, SEC61G, OSMR, RPL31,
PARP14, RPS5, RPS23, RPS16, NDRG1, RPS13, COL1A2, RPL23, PDE4D, RPL38, DPYD, RPS19, RPS15, ANXA2, SLC7A2, RPS14, FOXP1, OAZ1, RPS10, RPL36, IFITM3, IL6ST, RPLP0, ISG15, KPNB1,
HIF1A, MX2, SLC25A37, TOMM7, ARPC2, PTMA, CD63, ARF1, PXDN, PIEZO2, ATG7, RPS29, STC1, MARCKS, RPL5, HSP90AA1, HLA-C, MYDGF, HSPA5, SYNJ2, RIGI, AGPAT3, RPS27A, RPL36A, FHL2

Set: L-Eflornithine (monohydrochloride)_HS-578T
L-Eflornithine (monohydrochloride) perturbation in HS-578T cell line (Tahoe Therapeutics)
